Organism: Homo sapiens
Source: Enrichr library Ligand Perturbations from GEO
Set type: genes differentially expressed after treatment with a ligand
Resource: http://www.ncbi.nlm.nih.gov/geo/

Up-regulated or higher (339):
A4GALT, ABAT, ABCC2, ABHD11, ACACB, ACHE, ACOT2, ACSS1, ACTG2, ADIRF, AK3, AKR1C3, ALDH1A3, ALDH3B1, ALDH3B2, ALDH4A1, ANXA1, ANXA3, AP1S1, APBB3, APOD, ARHGEF37, ARHGEF6, ARID5B, ARL4A,
ARSG, ASS1, BCAR1, BCL2, BCL3, BMP7, BST2, C9orf152, CALML5, CAP2, CAPN13, CAPN5, CAPN9, CBX6, CCDC24, CCDC83, CCDC9B, CCN5, CD24, CD27-AS1, CDKN2B, CEACAM5, CEBPA, CELSR2, CEMIP2,
CHST15, CITED4, CKB, CKMT1A, CKMT1B, CLDN1, CLDN15, CLDN23, CLDN3, CLDN9, CLIC3, CMBL, CMYA5, CNN2, COL16A1, COL18A1, COL5A1, COL7A1, CRABP1, CRACR2B, CRIP1, CRISPLD2, CSRP1, CTDSPL, CTXN1,
CYP26B1, CYP4B1, CYP4F11, DCAF4, DCDC2, DDX47, DEGS2, DENND5B, DHRS2, DIO1, DLX3, DNAJA4, DNASE1L2, DOCK2, DOK7, DTNA, DUSP16, DYNLRB2, EFEMP1, EFNB2, ELAPOR1, ELOVL5, EMP1, ENC1, ENTPD1,
ENTREP1, EPHA4, ERP27, ERV3-1, ERVMER34-1, FAM3C, FAM43A, FFAR2, FJX1, FLRT3, GASK1B, GBP2, GDPD3, GFRA1, GGT6, GHDC, GPER1, GPRC5A, GPT2, GRAMD2A, GSE1, GSTM1, GULP1, GUSB, GUSBP2,
H19, H2AC6, H2BC12, H2BC5, H2BC8, H4C8, HENMT1, HOXC13, HPN, HSD17B1, HSPB8, HTRA1, IFI27, IFI30, IFI6, IFIT1, IFIT2, IFITM1, IFT122, IGFBP2, IGFL1, IRF9, ISG15, JAK2, JPH3,
KCNJ13, KCNK15, KCTD15, KIAA0513, KIF26A, KLF13, KLF6, KREMEN2, KRT13, KRT15, KRT16, KRT17, KRT18, KRT7, KRT80, KRT81, KYNU, LCP1, LFNG, LOC283070, LOC284379, LOC728323, LOC90768, LURAP1L, MAB21L4,
MAP3K1, MATN2, MB21D2, MCCC2, MEGF6, MESP1, MGLL, MGP, MIR503, MIR503HG, MSI2, MSRB2, MUC1, MUCL1, MVP, MYEOV, MYH9, NCAM2, NCOA7, NET1, NFIA, NFIB, NRCAM, NUAK2, NUPR1,
OPTN, OXTR, P2RX4, PALLD, PAQR7, PARP9, PARVA, PAX9, PGM5, PGM5-AS1, PHLDB2, PIK3C2B, PIK3IP1, PITX1, PLA2G4C, PLEKHA6, PLGRKT, PLXDC2, PMEL, PMS2P4, POLR2L, PPL, PPP1R3C, PPP3CA-DT, PRAG1,
PRICKLE1, PRNP, PRSS23, PRSS8, PSCA, PSG4, PTGR1, PTPRK, PTRH1, PXMP4, RAB32, RANGAP1, RAP1GAP, RAPGEF6, RASL11B, RCAN1, RCL1, RGL1, RHOBTB2, RHOBTB3, RHOU, RIGI, RNF144B, RNF150, RNF39,
RNF43, RRAGA, RTN4RL1, S100A14, S100A6, S100A8, S1PR3, SALL4, SAMD9, SCARNA13, SCPEP1, SDSL, SELENBP1, SERHL2, SERTAD1, SGCG, SH3PXD2B, SHISA2, SHROOM3, SIPA1, SKIDA1, SLC16A6, SLC24A3, SLC25A30, SLC26A2,
SLC2A10, SLC31A2, SLC43A2, SLCO2A1, SQSTM1, ST6GALNAC2, STAT1, STAT2, STAT4, STMN3, STOM, STX3, SUSD2, SYT12, TAGLN2, TANC1, TARP, TBC1D9, TCHHL1, TEAD2, TENM3, TENT5B, TEX19, TFPI, TGFB2,
TGFB3, TGM1, THBS1, TIMP3, TLN2, TM4SF1, TM4SF4, TMEM150C, TMEM154, TMEM205, TMEM43, TMEM79, TRAK2, TRIB3, TRNP1, TRPM4, TRPM5, TSC22D1, TSKU, TSPAN1, TST, TTC21A, TXNRD1, UBE2E2, UGT1A6,
UGT3A2, UNC5A, UPK1A, UST, VGF, VTN, VWF, WFS1, WIPF1, ZBBX, ZDHHC14, ZNF324, ZNF462, ZYX

Down-regulated or lower (260):
ABCC4 ACTA2 ADGRF1 AGR2 ALCAM ALDOC ANKRD37 ANP32AP1 ARHGDIB ARNT2 ASPH ATOSA ATP1B1 ATP8B1 AURKB BASP1 BBX BCAS1 BCYRN1 BHLHE40 BLM BMPR1B BNIP3L C1GALT1 CBX5
CCN2 CCNB2 CDC45 CDCA7L CDH10 CEMIP CENPK CENPW CEP152 CHPT1 CITED2 CLDND2 CLTC COBLL1 COL5A2 CORO2A CPNE4 CPS1 CREB3L2 CSRP2 CYP1B1 DDB2 DEGS1 DHRS3 DIO2
DIPK2A DMRTA1 DNASE1 DPY19L1 DRAM1 DSCC1 DTL E2F7 ECE1 EDARADD EDN1 EEIG2 ELF3 ELL2 ENPP1 EPAS1 ERC2 ERGIC2 ERO1A F2RL1 FAM114A1 FAM13A FAM162A FANCI FKBP11
FOS FOSB FRAS1 FURIN GCNT1 GDF15 GDPD5 GGH GJA1 GLIPR2 GLRX GMNN GOLM1 HCAR1 HES1 HEY1 HK2 HSPE1 IBTK IER5 IGFBP4 IL27RA INTS8 IRS1 ITGA5
ITGB3BP ITPRID2 JUNB KCNS3 KIAA1210 KRT24 LAMB1 LHFPL6 LIMCH1 LINC01291 LMO2 LPP LXN MAB21L3 MALL MAN1A1 MAOA MAP7D2 MCM10 MED30 MEIS1 MIR21 MIS18BP1 MLKL MMD
MMP10 MOB3B MSANTD3 MSMB MT1A MT1F MT1G MT1X MT2A MYC NANS NAV2 NDRG1 NDRG2 NECAB1 NELL2 NMB NR4A2 NT5C2 NTN4 NXPH1 OLFML2A OLFML3 PAPSS2 PARP4
PCGF5 PCOLCE2 PDE4D PDIA5 PDK4 PEG10 PGM1 PHLDA1 PKIA PKM PKP2 PLCB1 PLEKHH2 PLEKHS1 PLOD2 PLSCR4 PMP22 PPFIA4 PPP2R2A PRICKLE2 PRIM1 PRKCA PROM1 PRPS1 PRR11
PRRG1 PSMB10 PTGER4 PTMA PUDP PYGL RAB30 RAD51AP1 RAPGEF4 RASD1 RDX RFC4 RFTN1 RHPN2 RNA5S9 RNF144A RNU4-2 RNU6-1 RNU6-15P RP1L1 RRAGD S100A9 SAP30 SAT1 SCUBE2
SDCBP SERPINA11 SERPINA3 SERPINE2 SGCE SH3GL3 SIGLEC6 SLC11A2 SLC16A9 SLC18B1 SLC1A5 SLC2A14 SLC2A3 SLC41A2 SNORD12C SORD SPACA6 SPATA18 SPATS2L SPC24 SPNS2 STAMBPL1 STC1 STC2 STK39
SYDE1 TAPT1 TBC1D31 TFAP2A TFF1 TFF3 TGFBI TIFA TIGD2 TK1 TMEM123 TMEM45B TMEM64 TNFRSF21 TPBG TPM2 TRIP13 TSPAN3 TYMS TYMSOS UBA5 UGDH VGLL1 VRK1 VSIG10L
VTCN1 VTRNA1-1 WNT10B WNT5A XBP1 YBX1 ZC2HC1A ZNF175 ZNF615 ZNF91

Set: 3beta-Adiol(17beta-diol)_human_MCF7cells_GSE33287_ligand:80
Study: GSE33287
